Perturbed factor: SOX2 (DataSet_01_97)
Organism: Homo sapiens
Source: KnockTF
Method: differential expression after knockdown or knockout of a transcription factor or cofactor; direction is not given

Most changed genes, in the source's order (500):
UBB, PHGDH, TPI1, TUBB2B, TMSB10, RPL10A, PRDX1, MYL6, SLC25A5, TUBB, TRMT112, TEAD2, NDUFS8, PSMB1, PCBP1, SOD1, HNRNPD, MARCKSL1, SNRPF, NME4, LOC440926, SAE1, PGAM1, HSPA8, RAN,
IGFBP2, PSMB3, JTB, UCHL1, RPS28, TUBA1A, RPS12, RBPMS2, POTEF, QARS, MGC16703, HSP90AB1, SLC2A1, PARK7, ILF2, TOMM6, LOC100131801, SLC2A3, MSH3, SEC11A, NOSIP, SNHG5, RPL37A, RPL24, PSAP,
RCC2, PHPT1, LOC100128505, SSU72, WBP2, MIF, MDH1, MYL12A, P4HB, ROCK2, LOC729603, WDR18, PGD, SALL2, RPLP1, KRT19, PFDN5, PTBP1, LDHB, VDAC1, IFITM2, MRPS6, SFRP1, TXNDC17, SET,
LOC442454, MFGE8, WDR54, SMS, NPM3, SLC75A1, SNRPA1, RANGAP1, PRMT1, SERPINE2, S100A10, MYH10, LAGE3, NACA, ZSCAN10, RRP7BP, MYH9, KRT8, IL18, TECR, NEDD8, PGK1, PABPC4, PSMC1, UBA52,
XBP1, RPL32, RBX1, UQCRC1, POLR2G, MARCKS, NDUFS3, PDHB, PNKP, QPRT, BEX3, ROMO1, TYMS, RPS10, RHOC, YARS1, NDUFB5, ZIC2, RHEB, NT5DC2, ZNF674, PDCD7, ZNHIT1, NIPSNAP1, LDLR,
LAMA5, RPL26, STMN3, SEC61A1, REXO2, UBXN1, IMPDH2, PDXP, SHMT2, SHISA5, PSMB10, POU5F1, PPP1CC, LSM7, PHB2, OAZ1, SMARCA4, TALDO1, PPP1R14B, TAF10, MMS19, PRPF8, LTA4H, SELENOW, RPL27,
SNHG1, SLC39A1, BGN, HMGCS1, VKORC1, PPA1, NR2F6, KRTCAP2, LGALS1, MAPRE1, TRAP1, LILRB3, PPP2CA, RABEPK, EPB41L4A-AS1, RPL34, ID3, KIF22, KIF1A, NUDT5, TBCA, SEMA6A, LOC550643, HSBP1, ZNF428,
PIK3R2, PLOD1, SLC25A1, NNAT, SCD, RING1, PGM1, STIP1, RPS20, USP5, NAP1L4, JUND, PARP1, TMBIM6, RNF7, RHOA, SPHK2, PRICKLE4, JMJD8, LOC100190938, LAMC1, TRMT5, RNASEK, SCAP, RAB40C,
MRPL37, PABPN1, SLC5A6, PGLS, PRR13, SLC33A2, SF3A2, MSN, MT1X, MAPKAPK3, RSL24D1, RRAGA, SHPK, HNRNPA0, LAMTOR2, SDF2L1, UBA1, STRA13, RABAC1, LAMP1, TRABD, IRAK1, PHF13, PFN1, IMP3,
SRRM1, RRM1, THAP11, FAM234A, TNPO2, TSPAN3, PEA15, MRFAP1, IFNGR2, KHDRBS1, RALY, RAB11A, RPL5, STT3A, RPL3, IFITM1, PDCD6, JARID2, EMC4, NMRAL1, TMED9, HSD17B4, MLEC, NDUFB11, TOMM20,
NSA2, KCNH6, IER3, MLLT11, PLTP, LSM1, CAVIN1, STOML2, PTPRF, SEM1, PPP6C, RASL11B, SH3BGRL3, SAT1, RAB34, LASP1, HSP90B1, NUCB1, SPARC, MAT2A, LAPTM4B, RPL13A, MTCH1, IMPA2, LONP1,
SAMM50, PCGF2, S100A4, TOP2A, NIF3L1, PTDSS1, TCF25, SARS2, MED20, PTMS, KIFC1, TST, SDHB, TTLL12, UROS, PDE4C, UFC1, RPL35, MARS1, RNF181, MRPS15, HMG20B, MLF2, PIM1, MYCN,
LY6E, TTYH3, MIDN, MORF4L1, RAB8A, BUD23, KDELR1, TGFBI, SNX17, IDH1, WDR1, NME1-NME2, LOC399815, NCOA4, SOX2-OT, PCID2, SPNS1, LITAF, TCF3, PFAS, NHERF1, ZNF358, YWHAQ, KANSL3, NTS,
H19, PIN1, TUFM, NCAPD2, UNG, UNC50, HMGCR, SGSM2, IMMT, IGF2BP2, TSR2, TXNIP, TOMM34, NUDT14, TPT1, TMEM141, RNASEH2A, NRDC, ZCCHC17, SLC25A39, SYNCRIP, PRPS1, NELFCD, SNHG6, NDUFA7,
SLC20A1, PSMD1, MTA1, LRRC41, SARAF, OXA1L, RUSC1, MSRB2, LLGL1, NXT1, HPS6, PKDCC, RARRES2, ISOC2, TMEM203, TNFRSF1A, JPT1, RPL27A, TXN, TIMP1, RASSF7, PDZD4, PAM, P3H2, RCOR2,
STRAP, KIAA1191, RIC8A, NAT10, TMEM158, TBCB, TM7SF2, LIN28B, TNFRSF12A, RHOT2, LIX1L, PWP1, ZC3HC1, PIM2, RBM22, TMEM134, SLC16A3, XPO1, RPL36AL, SPINT2, TIMM10, RBM42, NISCH, MXD4, TRIB1,
NTHL1, UGT1A10, PRC1, MSH6, LECT2, SHC1, ODC1, MCRS1, MAD2L2, VGF, NARF, TMEM160, SPCS1, NXN, LILRB1, TRPC4AP, PLRG1, NDUFA6, TIMELESS, TLE1, KDM5B, SNHG9, NPC2, ZNF622, SOX21,
TWF2, SCYL1, PSMA1, LRRC47, RPL23A, PRPF19, APOA1, TMCO1, APLNR, TK1, ZSCAN18, VBP1, PRELID1, TOMM5, MGAT1, SS18L2, TMEM177, TXNDC12, RAB7A, UCA1, SHH, PTGES2, TMEM9, PSCA, MLST8,
PLOD3, VPS25, NINJ1, LDB2, JAM3, TRIAP1, RAB17, SCGB3A2, PRSS8, NCSTN, TGIF2, PROM1, PELP1, SLC25A51, ZNF511, HAND1, SPATS2L, MDC1, VPS72, LMAN2L, SRF, STAU1, SCARB2, TACC3, PIGT,
UBAC1, RAB10, TRAPPC4, MT1A, NDUFA11, MRPL58, PSMD2, TPD52L2, SPAG7, UQCRQ, PEX5, LUZP1, TKT, SERPINH1, TRAM1, TSKU, UBE2T, NUCLEOLIN, STYXL1, LOC100128288, RCOR1, RSL1D1, TBPL1, PA2G4, METTL3
